Gene list: Reveals Sphingolipid Metabolism Transformation GSE46340 1
Species: Mus musculus
Database: Enrichr library RNAseq Automatic GEO Signatures Mouse
Study: GSE46340
Set type: genes differentially expressed between conditions of a GEO RNA-seq study

Up-regulated or higher (250):
Gtpbp2 Col4a6 Fhip1a Vgll3 Cpox Farp2 Col16a1 Gadd45g Cry2 Ldlrad4 Sox6 Inpp1 Crlf1 Klf12 Ccdc80 Col1a1 Chfr Rhbdd1 B4galt4 Prss23 Cyp26b1 Serpina3i Krt16 Mgll 9930111J21Rik2
Coq9 Bahcc1 Srgap3 Ankrd46 Sertad4 Fam53b Sec14l1 Ssbp3 Etfb Cdc42ep3 Pink1 Atp2b4 Slc7a11 Arhgef10 Runx1t1 Ypel2 Acta2 Pdgfrl Ezh1 Rubcn Mpc2 Ldlrad3 Papss2 Hrct1 Styk1
Wwp2 Abcc5 Dok4 Prkd1 Slc7a2 Coq8a Lgr4 Lars1 Serpinh1 Plcd1 Atf5 Tacc1 Mustn1 Hsd17b8 Svep1 Radil Edn1 Chst7 Col5a1 Jund Lgi4 Rab11fip2 Clic4 Efemp1 Chrd
Adamts5 Cyp4f40 Mturn Atp11a Col5a2 Ogn Vdr Galnt10 App Macrod1 Arhgap23 Glce Klf2 Nupr1 Camkk1 Tent5b Eln Snai2 Serpinb1a Clec3b Pdia5 Mfap5 Bcl9l Sp110 Gstz1
Mmp28 Cav1 Zfp521 Dipk2a P4ha3 Nuak2 Ehbp1 Camk2a Cab39l Col1a2 Col4a5 Gpt2 Cebpg Col5a3 Krt14 Itgb5 Phf10 Sptbn1 Atoh8 Tsc22d3 Dym Dusp1 Plk2 Gse1 Tap1
Cd248 Col6a2 Psat1 Psph Aff3 Arhgef2 Phlda3 Evi5l Ccn2 Rasgrp3 AIM1 Thra 9930111J21Rik1 Ehd3 Eya1 Herpud1 Ndrg4 Aspn Inafm1 Pdk2 Tor3a Ulk2 Igfbp7 Nfix Pdcd4
Klhl26 Pycr1 Gmppa Pck2 Cyp1b1 Ablim1 Dusp8 Clec11a Plekhg5 Cyb5r1 Isg15 Slc9a9 Otub2 Prrc1 Aldh1l2 Zfpm2 Eprs1 Slc6a9 Dchs2 Klhdc8a Bmf Lonp2 Nog Maml2 Irs2
Il17rc Anxa8 Ebf3 Lynx1 Slc3a2 Ccn5 Bbc3 Tcof1 Srpx2 Phgdh Synm Ces2g Gmds Yars1 Dop1b Nsmaf Inpp4a Il11ra1 Vill Fcgrt Lpl Lgals9 Abcg2 Grep1 Gins2
Pkp1 Ptch1 Pmp22 Lamb2 Fzd2 Lrrk1 Cbr2 Jdp2 Fn1 Sfi1 Aldh6a1 Foxc1 AC168977.1 Glis2 Ephb3 Tln2 Rcn3 Kazald1 Mxd4 Comp Fam20a Fibin Myo1c Cytl1 Tnfrsf25
Ptx3 Stim1 Slc7a5 Fkbp10 Tnr Slc1a5 Dlc1 Klf4 Adamtsl4 Aldh18a1 Ltbp2 Sorbs2 Fads3 Ajuba S100b Lctl Cd82 Plekha4 Galnt18 Rtl3 Spire1 Tfeb Iqsec1 Fbxo31 Cdon

Down-regulated or lower (250):
Mgat3, Zfp52, Bok, Lamb1, Ly75, Kctd13, Nhp2, Smim3, St3gal1, Fmo6, Cd63, Myo5b, Il13ra1, St3gal4, Trib2, Dmtn, Ptpre, Plk3, Pros1, Cdk20, Gm8113, Tnfrsf1b, Gdf11, Cdc42se1, Kdm7a,
Spred3, Sestd1, Kif3c, RP24-560O24.2, Magi2, Prkg2, Mmd, Stam, Cd44, Sbno2, Rnf2, Arpc5, Ell2, Fgf10, Arl5b, Arl5a, Mmp19, Dmpk, Kitl, Fosl1, Wipf1, Nav3, Socs1, Zfp462, Rgcc,
Myef2, Pter, Nkain1, Sgms2, Hyal1, Fgd6, Ccr1, Flrt3, Tor4a, Dlg3, Parvb, Rgl1, Lrch2, Jmjd1c, Stat3, Itpa, Ceacam1, Fhod3, Rhobtb1, Ypel5, Traf4, Mfsd2a, Spry2, Adamts14, Gramd1b,
Mfap3l, Mex3d, Tsc22d1, Cdk17, Fmnl2, Acsl4, Gm9603, Pi4k2b, Socs5, Cebpd, St6gal1, Nmt2, Nradd, Brsk1, B4galt3, Dpy19l3, Evi2a, RP23-220F20.2, Etv5, Cyrib, Mtcl1, Epb41, Mgat5, Farsb, Rin2,
Dusp6, Inava, Ereg, Abl2, Areg, Cemip2, Efnb2, Tspan11, Ogfrl1, Eeig1, Arhgap22, Limd2, Map2k6, Mlx, Zfp608, Hif1a, Tbx3, Sox4, Ctnnal1, Etv1, Hs2st1, Soat1, Pakap, Slc37a2, Adamts7,
Mpdu1, Fam3c, Eps8, Idi1, Kdm5b, Rsbn1, Snx30, Ptges, Myd88, Mtcl3, Mrps18a, Tafa4, Mims2, Traf6, Egr3, Nfe2l2, Peak1, Gm8356, Rasa2, Hsd17b7, Tm4sf1, Nrcam, Tmem68, Zswim4, Adamts4,
Nceh1, Uaca, Fdps, Pdpn, Sgpl1, Pacc1, Ttc7b, Cmtm3, Epb41l1, Net1, Ggta1, Errfi1, Slc20a1, Adam19, Adipor2, Alpl, Il11, Lif, Plekha3, Oasl1, Camkk2, Fut8, Rap1b, Ube2q1, Ctsb,
Lpgat1, Osbpl6, Sfxn5, Rgmb, Zfp292, Tnfrsf22, Gm3629, Stam2, Pak1, Vgll4, Dyrk3, Arl4c, Actr2, Bpgm, Pcdh7, Ssb, Cblb, Alcam, Syde2, Spry4, Zbtb6, Zfand2a, Trib1, Camsap2, Mex3a,
Atp6ap2, Cflar, Ttc39b, Tmem132a, Sh3bp2, Gla, Fnip2, Arid3a, Nr2f1, Plaur, Spred1, Hsd17b12, Tmem63b, Kcnk2, Amigo2, Tnfrsf12a, Relt, Fblim1, Ralgds, Pxylp1, Tax1bp3, Glrp1, Glrx, Prpf40a, Phlda1,
Notch4, Fnip1, Slc17a5, Myh2, Gm3542, Ppp1r18, Nampt, Slc35d1, Etv4, Pip4k2c, Rab31, Xaf1, Lrig1, Eaf1, Cd300lb, Vma12, Mtap, Lss, Unc5b, Rufy1, Lrp8, Sh3pxd2b, mt-Nd1, Maml3, Antxr2
